# Mouse bone marrow adipocyte 14 months vs 18 months GSE25905 aging:296

Organism: Mus musculus
Source: Enrichr library Aging Perturbations from GEO
Set type: genes differentially expressed between older and younger samples
Resource: http://www.ncbi.nlm.nih.gov/geo/

Up-regulated or higher (271):
1700001L05Rik, A630089N07Rik, Abcb10, Abcb4, Abcb6, Abcg2, Abcg4, Ache, Ackr1, Acp1, Adcy6, Add2, Adk, Agtr1a, Prg3, Aldh1a7, Alms1, Alox12, Ammecr1, Ank1, Aplf, Apol8, Apoo, Aqp1, Art4,
Asns, Aspm, Atad5, Atp1b2, Atp2b4, Atp5if1, Atp7b, Rad54l, Aurka, B230325K18Rik, B330016D10Rik, Bex4, Bola3, Bpgm, Brca2, Btnl10, C1qtnf12, Cavin2, Ccnb1, Ccne1, Cd209f, Cd226, Cd59a, Cd59b, Cdc42bpa,
Cdc6, Cdk1, Cenpe, Cenpf, Cenpi, Cenpl, Cenpp, Cep70, Cep76, Ces2g, Chac2, Chek1, Cip2a, Ckap2, Clca1, Clcn3, Cldn13, Clhc1, Clspn, Cox11, Cpox, Ctla2a, Ctla2b, Cxcl5, D5Ertd579e,
Dapk2, Dcaf1, Depdc1a, Dhfr, Diaph3, Dnaja4, Dnajb4, Dscc1, Ear6, Endod1, Epx, Ermap, Esco2, F2rl2, Fam110c, Fanci, Fbxo11, Fbxo5, Fhdc1, Fignl1, Fn3k, Fn3krp, Garem1, Gata1, Gemin6,
Gen1, Gins1, Gp5, Gp9, Gpsm2, Gstm5, Gucy1b1, Gypc, H2ac6, H2bc1, H4c6, Hace1, Hagh, Hat1, Hbq1a, Hbq1b, Hells, Hemgn, Herc1, Hmbs, Hmmr, Igkv1-135, Il1rl1, Inhca, Kif11,
Kif14, Kif18a, Kif2c, Klf1, Knl1, Kntc1, LOC637260, Lrrc39, Mad2l1, Mageb16-ps1, Mboat2, Mcm6, Metap2, Mettl15, Mfsd2b, Mgst3, Mir144, Mir451a, Mir687, Mis18bp1, Mkrn1, Mllt3, Mmp13, Mmrn1, Mms22l,
Mns1, Mrpl18, Mrpl50, Mtfr1, Mtx2, Myct1, Myh10, Nanp, Ncapg, Ncapg2, Nckap1, Ndufb4, Neil3, Nqo1, Nt5c3, Nudcd1, Nudcd2, Nusap1, Nxpe2, Or52z1, Orc1, Orc2, Pbk, Pde5a, Pdia2,
Pdzk1ip1, Pfkm, Pheta2, Pi4k2b, Pigq, Pitrm1, Pkhd1l1, Pklr, Pla2g4c, Plek2, Plpp1, Pls1, Pola1, Pole2, Polq, Ppat, Ppbp, Ppm1l, Prdx2, Prdx3, Prim1, Prim2, Prnp, Prxl2a, Psmd7,
Rabggtb, Rasl11b, Reep6, Rfc4, Rgs12, Rhag, Rhd, Rida, Rlig1, Rn4.5s, Sack1d, Scrn3, Sec14l2, Sh2d4a, Shcbp1, Slamf1, Slc14a1, Slc16a1, Slc22a4, Slc24a5, Slc25a21, Slc25a38, Slc38a5, Slc39a8, Slc6a20a,
Slc6a4, Slc6a9, Slc7a5, Smc2, Snca, Sox6, Spire1, Spta1, Sptb, Ssx2ip, St7, Stard10, Steap3, Stil, Syce2, Tac2, Taf5, Tars3, Tfb2m, Tfr2, Tfrc, Ticrr, Tipin, Tlcd4, Tmtc3,
Tmx1, Trmt11, Trpc6, Tspan33, Tspan8, Tspo2, Tstd2, Ttk, Tubb1, Txnrd2, Ubac1, Ube2c, Uhrf2, Urod, Uros, Vopp1, Vsig4, Wdhd1, Wdr76, Xk, Zfp101

Down-regulated or lower (329):
Ltb, Lsp1, Pla2g7, Prmt6, Fosb, Rin2, Rassf4, Akna, Lef1, H2-K2, Cd244a, Adam19, Zbtb16, Trib2, S100a6, Tnf, Gfra1, Snord57, Tasl2, Gngt2, Rmnd5b, S1pr1, Sh2d3c, Zc3h12d, Usp22, Ifi209,
Prr5l, Snrk, Nfkbia, Coq8a, Dntt, Fcgr4, Birc3, Arl5b, Cd79a, Cd300a, Igha, Zfp36l1, Nod2, Klf10, Rny1, Xcl1, Igkv4-91, Dusp16, H2-Q10, Smpdl3b, Vpreb3, Maff, Icosl, Themis2, Mir29a,
Fcrla, Ddit3, Lbh, Hspa14, Lynx1, Garin4, Plk3, Rfx5, Gm5431, H1f0, Gm5150, Tal2, Por, Plcxd2, Itpkc, Klf2, Cd19, Ptgs2, Anxa2, Pirb, Zfp799, Spata13, Fcer2a, Nabp1, Ifitm1,
Adm, Areg, Gem, Tecpr1, Acod1, Cd2, Osgin2, Trpm2, Dhrs9, Ppp1r11, Cd300e, Gtf2e1, Per1, Jun, Jup, Slfn1, H2-Ob, Ccr5, Mir142, Derl3, Chac1, Zfp831, AW549877, Rrm2b, Errfi1,
Pik3ip1, Lrrc25, Map3k8, Klra17, Mideas, Egr2, Bst1, Cd69, Slc2a6, Gpam, Fgl2, Sox4, Plin2, Castor1, Ifi213, Cxcr1, Rab7b, B3gnt5, Cyp2ab1, Jaml, Cstb, Snx20, Il13ra1, Clec4a1, Cebpb,
Clec4e, Gcnt2, Ifi208, Impact, Gm10759, Chst3, Rnu1b6, Cd300lf, Bhlhe41, Ly6d, Fxyd5, Traf1, Igkv19-93, Slc16a6, Zc3h12a, Tlr6, Tcta, Il1rn, Tk2, 9930111J21Rik2, Cr2, B930036N10Rik, Zfp719, Nlrp3, Trim30b,
Nek6, Clec4d, Dpep2, Prrg4, Rassf2, Ms4a1, Hcar2, LOC100038947, Rab20, Plk2, Lilra6, AF251705, Tlr13, Zfp113, Arhgef18, Trim30d, Stap1, Dusp6, Card19, Dusp2, Sh3tc1, Fgr, Tlr2, Tmem71, Cnr2,
Ccr7, Sp140, Tsc22d3, Igkv10-96, Mir146, Cxcr2, Fam114a1, Arrdc3, Arhgef3, Pax5, Slc15a3, Rcsd1, Arl5c, Irf4, Il10ra, Slamf7, Apobec1, Ifitm5, Mirt1, Bri3, Pira11, Ccrl2, Ccr1, Vamp2, Nfkbid,
H1f2, Bcl3, Ptafr, Lst1, Abtb2, Iglc3, Cotl1, Cxcl2, Hck, C5ar1, Cd83, Gadd45b, Tgfb3, Gzmb, Igkv8-30, Ciart, Ptpn23, Nr4a1, Cd80, Acta2, Crispld2, Spi1, Kcnj2, Id3, Cyp4f18,
Ikzf3, Irs2, Selplg, Sh2b2, Ier5, 5031439G07Rik, Snord15b, Rubcnl, Osgin1, Pira2, Clec2d, Nfam1, Rasgef1b, Pou2af1, Gpr31b, Adnp2, Bcl6, BC094916, Gla, P2ry2, Snora44, Spib, Ms4a4a, Nagk, Irf5,
Oas2, Sirpd, Rigi, Tnfaip3, Snapc1, 6430548M08Rik, Entpd1, Rnase6, Adam8, Rbm47, Atf3, Gvin2, Sowahc, Ets2, Igkj1, Nfkbie, Trim6, Gm5617, Ccdc126, Fgd3, Klra2, Csf3r, Adck1, Cd274, Asprv1,
Sfxn5, Stk38l, Tnfaip2, Apoc2, Hlx, Il23a, Map3k14, Ftl1, Ccl6, Ppp1r18, Gvin-ps6, Nrros, P2ry10b, Tasl, Hsh2d, Cd101, Cpm, Stk10, Mir23a, Ighm, Gdap10, Slpi, Egr1, Msl3l2, Cd300ld,
IL1F9, Ifit1bl2, Card9, Tmsb10, Igkv6-20, Tarm1, Cd22, Cstdc4, Vnn3, C5ar2, Mpzl3, Prdm1, Txnip, Rasgrp4, Siglece, Tagap, Csf1, Pmaip1, Lpar6, Nfkbiz, Ankrd33b, Tagap1, Cd72, Rny3, Igkv5-43,
Ripk2, Fas, Il7r

Study: GSE25905
